Hmgn1 KO mouse GSE44356 sample 434
Mus musculus, Enrichr library Gene Perturbations from GEO

Study: GSE44356
Set type: genes differentially expressed after knockdown, knockout, mutation or overexpression of the named gene
Resource: http://www.ncbi.nlm.nih.gov/geo/

Up-regulated or higher (374):
Aadac, Aass, Abca8a, Abcb11, Abcd3, Abcg2, Acaa2, Acat1, Acot13, Acsl5, Acsm1, Acss2, Actb, Actr2, Adh5, Adipoq, Adk, Adtrp, Afm, Agmo, Agxt, Agxt2, AI195470, Akr1a1, Akr1b7,
Akr1c12, Akr1c13, Akr1c14, Akr1c19, Akr1c6, Aldh1a1, Aldh3a2, Aldh8a1, Aldh9a1, Amy1, Angptl3, Anxa5, Apoa5, Apob, Apof, Apoh, Apom, Aqp8, Arg1, Asgr1, Atp5f1a, Atp5f1b, Atp5f1c, Atp5mc1, Atp5mf,
Atp5mk, Atp5pb, AW112010, B2m, Bbox1, BC031181, BC094435, Bcap31, Blvrb, Bnip3, Bphl, C2, C8a, Ca3, Calm2, Cd1d1, Cd302, Cdo1, Cept1, Ces1c, Ces1d, Ces1f, Ces2a, Cfd, Cfhr1,
Cfi, Chgb, Chmp2a, Cisd1, Clec2d, Clpx, Cmbl, Cmpk1, Cnbp, Cox6b1, Cox6c, Cox7a2, Coxfa4, Creg1, Crot, Cst3, Cstb, Cth, Ctsl, Cyp11b1, Cyp1a2, Cyp2a12, Cyp2a5, Cyp2c23, Cyp2c37,
Cyp2c50, Cyp2c54, Cyp2c68, Cyp2d9, Cyp2e1, Cyp2j5, Cyp4a10, Cyp4a12a, Cyp4a14, Cyp7b1, Dbi, Dcn, Ddt, Ddx3x, Dstn, Dynlrb1, Ebp, Ech1, Echdc1, Echs1, Egfr, Eif4a2, Eif5a, Elovl3, Elovl5,
Emc2, Ephx2, Esd, Etfa, Etfb, Etfbkmt, Etfdh, F13b, F2, Fabp2, Fabp4, Fau, Fbp1, Fcf1, Fdps, Fdx1, Fgb, Fgg, Fh1, Ftcd, G0s2, G6pc1, Gabarapl1, Gclc, Ghitm,
Glo1, Glyat, Cycs, Gm10221, Gm10269, Gm13430, GM20253, Gm4076, Gm5526, Gm5805, Gm8225, Gnmt, Gpx4, Gsta1, Gsta2, Gsta3, Gsta4, Gstk1, Gstt1, Gstt2, Gstz1, H2az1, H2bc13, H2bc4, H3f3a,
H3f5, Hacl1, Hadh, Hao2, Hax1, Hba-a2, Hbb-b1, Hebp1, Hgd, Hint1, Hmgcs1, Hmgn5, Hpd, Hsd11b1, Hsd17b11, Hsd17b12, Hsd17b6, Hsd3b1, Hsd3b5, Hsd3b7, Hsdl2, Hspe1, Idh1, Ifi27, Igf1,
Igfbp2, Iigp1, Inhca, Inmt, Itih2, Itm2b, Keg1, Klkb1, Kyat3, Lamp2, Lap3, Laptm4a, Leap2, Lect2, Lgals1, Lipc, LOC100503721, LOC100504949, Lpl, Lyz1, Maob, MARC2, Marchf6, Mbl1, Mbl2,
Mdh1, Mpc1, Mrps18c, Msmo1, Mtarc1, Mthfsl, Mup3, Myl6, Naca, Ndrg2, Ndufa10, Ndufa12, Ndufa5, Ndufa6, Ndufa9, Ndufb11, Ndufb3, Ndufb4c, Ndufb5, Ndufc2, Ndufs1, Ndufv2, Nipsnap1, Nit2, Nlrp12,
Nme2, Npm1, Nudt7, Oat, Otc, Pah, Pcbd1, Pck1, Pdcd5, Pecr, Pipox, Plpp3, Pnp, Pnp2, Rbp4, Pon1, Ppia, Ppp1r3c, Prdx1, Prdx3, Proc, Psen2, Psma2, Psma3, Psma4,
Psmb2, Psmb5, Psmb6, Psme1, Psme2, Psmg1, Pttg1, Pygl, Pzp2, Qdpr, Rarres2, Rdh7, Rdh9, Rdx, Retsat, Rgn, Rheb, Rida, Rnf125, Rnf128, Rpl10, Rpl14-ps1, Rpl18a, Rpl22, Rpl22l1,
Rpl23a, Rpl26, Rpl27a, Rpl3, Rpl38, Rpl4, Rpl5, Rpl7, Rps10, Rps18-ps6, Rps23, Rps25, Rps26, Rps27a, Rps27l, Rps28, Rps7, S100a10, Sar1b, Sat1, Scg2, Sdhb, Selenof, Selenop, Serpina1c,
Serpina3k, Serpina6, Serpind1, Serpinf1, Skp1, Slc10a1, Slc25a15, Slc25a5, Slc2a2, Slc40a1, Slco1a1, Spcs1, Spp2, Sqor, Srgn, Star, Sucla2, Suclg1, Sucnr1, Sult1a1, Sult2a8, Tceal9, Tgoln2, Timm23, Tlcd2,
Tmem205, Tmsb4x, Tpi1, Trappc6b, Ttr, Tuba1b, Tvp23b, Ugdh, Ugt1a10, Ugt2a3, Ugt2b1, Ugt2b34, Ugt2b35, Ugt2b36, Ugt2b5, Ugt3a2, Uox, Upb1, Uqcrc2, Uqcrh, Vamp8, Vtn, Wfdc21, Zfand6

Down-regulated or lower (225):
3930401B19Rik, A130040M12Rik, A1cf, Abcc2, Acbd5, Adh1, Adi1, Agt, Ahsg, Alas1, Alb, Aldh6a1, Amfr, Apoa1, Apoa4, Apoc1, Apoc2, Apoc3, Apoc4, Apoe, Arrdc3, Ass1, Tat, Atp5f1d, Atp6v0c,
Azgp1, Bhmt, Bhmt2, Bsg, C1rb, C3, C4b, C9, Calr, Cat, Cbs, Cebpa, Ces3b, Cfh, Chchd10, Clu, Cmtm6, Col18a1, Comt, Cox4i1, Cox5a, Cpn2, Creb3l3, Creld2, Csnk2b,
Cyp2c29, Cyp2f2, Cyp3a11, Dbp, Dnaja1, Dpyd, E430024C06RIK, Eci2, Eef2, Eif3b, Elovl2, Ero1a, Errfi1, F12, Fabp1, Fetub, Fga, Fgl1, Fmo5, Fn1, Fth1, Ftl1, Ftl2-ps, Gabarap, Gapdh,
Gc, Gde1, Gjb2, Glud1, Glul, Gm10293, Gm10709, Gm11847, Gm14288, Gm16409, GM19420, GM19491, Gm3150, GM3601, Gm9790, Gpam, Gpt2, Gpx1, Grina, Grn, Gsto1, H2-K1, H2-L, H2-Q10, Hamp,
Hamp2, Hgfac, Hmgcs2, Hp, Hpx, Hsp90ab1, Hsp90b1, Hspa5, Hspa8, Ifitm2, Ifitm3, Igfbp4, Insig1, Iscu, Itih3, Itih4, Khk, Kng1, Lcat, Ldha, LOC100044627, LOC100048884, LOC630855, Lrg1, Ly6e,
Manf, Mat1a, Mgst1, Mia2, Mir692-1, Mlxipl, Morf4l2, Msrb1, Mt1, Mt2, Mug1, Mug3-ps, Mup10, Mup7, Nherf1, Nnmt, Nptn, Hrg, Nudt12, Oaz1-ps, P4hb, Pabpc1, Paics, Paqr9, Pcbp1,
Pcyt2, Phlda1, Pisd-ps3, Plg, Plin5, Prodh, Psmc4, Ptges3, Ptma, Rbpms2, Reep6, Rexo2, Rnase4, Rnf149, Rpl11, Rpl13, Rpl14, Rpl17, Rpl21, Rpl28, Rpl31-ps12, Rpl36, Rpl39-ps1, Rplp0, Rplp2,
Rps11, Rps13, Rps16-ps2, Rps2, Rps24, Rps29, Rps8, Rps9, Rrbp1, Saa4, Sardh, Sds, Scd1, Sdc4, Sec24d, Selenos, Sema4g, Sephs2, Serp1, Serpina1a, Serpina1b, Serpina4-ps1, Serpina7, Serpinf2, Serping1,
Slc25a39, Slc27a2, Slc37a4, Slc38a3, Sord, Stard10, Stbd1, Syvn1, Taf9-ps, Thrsp, Tmbim6, Tmem176b, Tmprss6, Tmt1a2, Tmt1b, Tpt1, Trf, Ttpa, Txndc5, Ubb-ps, Ubc, Ufc1, Urah, Uroc1, Xbp1
